Gene list: Massive Reshaping Lamina Oncogene GSE75643 3
Species: Homo sapiens
Database: Enrichr library RNAseq Automatic GEO Signatures Human
Study: GSE75643
Set type: genes differentially expressed between conditions of a GEO RNA-seq study

Up-regulated or higher (250):
RASGRF2, PRDM1, KCNN4, UPP1, B3GNT5, MMP1, NDP, SERPINI1, PLK3, CTSL, GABRQ, BTG2, CITED1, EFNB1, TIMP1, CDKN1A, WFDC3, ACP3, ARAP3, FLRT3, IRF9, MAP2, TIE1, GPR68, DYNLT3,
SPRY2, CHST1, ANKRA2, TXLNB, GAL, ICAM1, SPRY1, AREG, KREMEN1, PMAIP1, TSPYL2, TCF7, ICOSLG, SP100, ZNF521, SOX4, JUNB, STC1, ANKRD33B, RPLP0P2, ANKH, RNF112, PPM1D, VASH1, DHRS3,
TIPE3, ICAM5, EPOP, TNFSF15, IGBP1, NRCAM, ARHGAP26, DUSP6, BMAL1, MAP3K8, GFPT2, FASLG, TNFRSF10D, PREX1, CORO2B, MAF, HTR7, ST6GAL1, SPATA18, VAMP4, IL1A, C11orf96, JAM2, RGCC, APLP2,
THBD, MXI1, NUMB, PITPNC1, RGS20, ETV1, ABTB3, BCL2A1, GEM, RNF122, KLF9, DUSP5, ANK3, CHST2, ST3GAL5, MAPK13, IL1B, TMEM169, CLIP2, EGR2, KCNMB4, PARP4, FAXDC2, SYTL5, SLC20A1,
RGS16, PELI1, MRPS6, KCTD12, SOX8, EDA2R, LBH, TMEM26, UNC5B, DUSP2, TRIB1, MCL1, HS2ST1, TBXAS1, SHC4, PDGFRB, CNIH3, ZBTB46, SPSB1, TP53INP1, PALM2AKAP2, PRSS3, SH3BP1, ZNF227, GAP43,
BTG1, HBP1, SEZ6L2, ALK, BFSP1, TBC1D8, BCL2L11, BDKRB2, BHLHE40, POC1B, FAM20C, ITGA2, TSKU, RIPOR3, EPHX4, PRSS22, OPRL1, TMEM156, MAML3, ABCB1, NDRG1, GPAT3, WNT7B, DNAJC18, SESN1,
RHOF, TUT7, IDS, WTAPP1, SPRY4, NDRG4, PLK2, GDPD1, DLG3, FAIM2, CH507-9B2.1, DNTTIP1, GPR137B, MARCKSL1, TNFAIP6, TRIB3, EREG, TSPAN9, RGS17, SLC5A3, CRYL1, THEMIS2, CH507-42P11.8, L3MBTL3, CBX8,
PBXIP1, TRIM22, ERRFI1, NALF1, TMEM198B, FBXO32, IGFN1, CNIH2, NTNG1, HES7, PGS1, SLC6A15, TMCC3, PSD, CDKN2B, BRAF, WLS, RNF128, SUSD6, PCDHGB1, DOCK6, F2RL1, FBXL14, SMIM14, GK,
BHLHE41, UNC13A, PAIP2, BPGM, ZNF792, RNF157, MIMS2, MSX1, RP1, GNG2, COL10A1, PRKAR1A, SH3TC1, APLP1, BAALC, IFT80, OSBP2, CD55, ARHGAP6, CRACD, FER1L6, IL27RA, PHLDA1, TRPM8, IFI16,
SNCA, YPEL2, NETO1, ABCC4, CYFIP2, SNED1, PHC2, PTPRZ1, MMP14, PECAM1, CAMK1G, RGL1, HS3ST3B1, EGR3, SLC12A6, RDH10, LONRF2, GRIN2A, RASL12, TAGLN3, DAPK1, NRG1, COL19A1, CCNG2, PTPRN

Down-regulated or lower (250):
SERPINE1, PCLAF, TIMELESS, DBF4B, CCBE1, EXO1, RFC4, EME1, MYPN, MCM4, ORC6, SPEG, HASPIN, TUBA1C, WNT5B, SHCBP1, CENPO, MTFR2, MAD2L1, CCNA2, ESPL1, NCAPH, KIF23, WDR62, EZR,
EVI2A, PRIM1, CENPP, KIFC1, MYBL2, KIF15, BIRC5, E2F1, CDCA5, MND1, CDCA2, RAD54L, KIF2C, RAD51, IQGAP3, SKA1, CENPK, TRIM58, FBXO5, GINS4, CENPW, DSCC1, CENPA, PLK4, CEP55,
DLGAP5, KIF24, NEIL3, DTL, TRIP13, SKA3, MCM5, KIF18A, CDH4, MOK, MCM3, SPC24, TCF19, FANCB, KPNA2, CHAF1B, CDT1, KIF18B, LY6K, FOXM1, FEN1, SGO1, E2F2, XRCC2, E2F8,
CHAF1A, PSG6, RFC3, LIG1, NEK2, FAM111B, MCM2, DDIAS, CDC6, LAMC2, ADAMTS1, HMGB2, CHTF18, RFC5, MACIR, HJURP, PLK1, ALPL, GINS2, DNAJC9, HAUS5, NCAPG2, CENPU, SSTR1, EDN1,
AURKB, GINS1, ELN, MCM10, MRGPRF, PKN3, CDCA8, ZNF367, DDX11, BUB1, CENPH, DEPDC1B, ERCC6L, PSMC3IP, UBE2T, FANCA, NSD2, PRIM2, POC1A, KIF4A, ANKRD13A, CTD-2116N17.1, NUSAP1, SAPCD2, APOBEC3B,
AXL, UBE2C, CDKN2C, NCEH1, CCNF, OIP5, TACC3, CKS2, TEDC2, KIF22, CIP2A, PDCD1LG2, CDC25C, KNL1, TPX2, WDR76, PRPS1, RRAS2, CDCA7, SH2D5, WWC1, PRC1, TTK, TUBA1B, KIF11,
SYNC, JPH2, NCAPG, CENPM, NCAPD3, AC004231.7, POLA2, ZWINT, TENT5B, IL7R, CLN6, SPC25, FANCD2, KNSTRN, KRTAP2-3, ORC1, RP11-424C20.2, ANLN, SPAG5, TRAIP, HBEGF, TTF2, CKAP2L, PIMREG, SACK1D,
CDCA3, BLM, RNASEH2A, SHISAL1, DIAPH3, ASPM, KRT80, FLNC, POLE, CDC25A, MGLL, CITED2, RAD51AP1, PKMYT1, PSG8, TUBB2A, HACD1, GMNN, CENPN, TROAP, NUF2, BUB1B, MELK, COL4A5, TRMT9B,
TK1, CDC45, LAMA1, XRCC3, CORO1C, TONSL, DKK1, TICRR, CCNB1, PSRC1, HYI, DNMT3B, MXD3, CDC20, PBK, FSTL3, RACGAP1, MCM7, FOXE1, CEP72, PENK, ASF1B, PSG4, CTPS1, DEPDC1,
MYO19, KIF20A, ESCO2, RRM2, MKI67, ATAD3B, LRR1, POLQ, CDK1, HMMR, AUNIP, ITPR3, TYMS, CENPI, SLC20A2, FOSL1, MARCHF4, NDC80, POLE2, CMKLR2, LMNB1, CCNB2, GTSE1, CDKN3, TOP2A
